Organism: Homo sapiens
Source: Enrichr library LINCS L1000 Chem Pert
Set type: genes differentially expressed after treatment with a drug or compound
Resource: https://clue.io/

Up-regulated or higher (28):
ACSBG1, NCR3, NR1H2, DEPDC1, DPY19L2P2, NBR1, BNIP3, ATXN2L, GYS1, NCR1, KNOP1, CEP164, CPSF7, MAP2K2, HNRNPH3, CPNE6, POLR2I, APOE, NOX4, DDB2, HLA-DRA, ATF1, CBLB, BCL7A, AKAP9,
DNAH3, DECR1, DICER1

Down-regulated or lower (50):
ZNHIT2, CES3, ZNF787, KCNQ2, BCL6, SOX11, TIMM17B, RPA1, LAGE3, DUSP3, ABCA4, PTPN21, ARHGDIB, CLN5, ANK2, MYL9, CD163, SLC30A10, CENPA, ACTB, VIPAS39, GALE, APEH, PNKP, NPEPL1,
GUCY1A2, CD320, COA1, FOLH1, KCNJ12, BAD, UTP25, KCNK5, LSR, FGF18, ZNF783, ZNF79, CAPN10, DEGS1, CCDC25, ZNHIT3, GPATCH3, PAK4, GFI1B, AK2, ADAM5, AKR1C1, ZNHIT6, CHRNA4, STAT5B

Set: CPC016 ASC 24H-BRD-K94841585-10.0
